Organism: Homo sapiens
Source: Enrichr library LINCS L1000 Chem Pert
Set type: genes differentially expressed after treatment with a drug or compound
Resource: https://clue.io/

Up-regulated or higher (108):
- BNC2 (basonuclin zinc finger protein 2)
- CARD10 (caspase recruitment domain family member 10)
- BAZ2A (bromodomain adjacent to zinc finger domain 2A)
- PMM2 (phosphomannomutase 2)
- ERLIN1 (ER lipid raft associated 1)
- CD8A (CD8 subunit alpha)
- ELL (elongation factor for RNA polymerase II)
- LOC100170939
- BMP8A (bone morphogenetic protein 8a)
- HADH (hydroxyacyl-CoA dehydrogenase)
- METTL4 (methyltransferase 4, N6-adenosine)
- TMEM258 (transmembrane protein 258)
- BEND5 (BEN domain containing 5)
- ABCA1 (ATP binding cassette subfamily A member 1)
- CRBN (cereblon)
- IFNA2 (interferon alpha 2)
- LOXL1 (lysyl oxidase like 1)
- GNAI3 (G protein subunit alpha i3)
- ANKRD12 (ankyrin repeat domain 12)
- NXT1 (nuclear transport factor 2 like export factor 1)
- ERGIC3 (ERGIC and golgi 3)
- CGGBP1 (CGG triplet repeat binding protein 1)
- CHN2 (chimerin 2)
- ATP6V1E1 (ATPase H+ transporting V1 subunit E1)
- BGN (biglycan)
- BTN3A3 (butyrophilin subfamily 3 member A3)
- AMZ2 (archaelysin family metallopeptidase 2)
- CREB1 (cAMP responsive element binding protein 1)
- RETREG2 (reticulophagy regulator family member 2)
- JMJD6 (jumonji domain containing 6, arginine demethylase and lysine hydroxylase)
- APOBEC3A (apolipoprotein B mRNA editing enzyme catalytic subunit 3A)
- ZNHIT6 (zinc finger HIT-type containing 6)
- GYS1 (glycogen synthase 1)
- GBE1 (1,4-alpha-glucan branching enzyme 1)
- HNRNPH2 (heterogeneous nuclear ribonucleoprotein H2)
- GRN (granulin precursor)
- SPACA9 (sperm acrosome associated 9)
- CLDN7 (claudin 7)
- PKP3 (plakophilin 3)
- KCNJ12 (potassium inwardly rectifying channel subfamily J member 12)
- ZNF787 (zinc finger protein 787)
- AMT (aminomethyltransferase)
- PRR5 (proline rich 5)
- MELK (maternal embryonic leucine zipper kinase)
- ARFRP1 (ARF related protein 1)
- ZNF79 (zinc finger protein 79)
- FBXW10B (F-box and WD repeat domain containing 10B)
- SH3BP5 (SH3 domain binding protein 5)
- C19orf53 (chromosome 19 open reading frame 53)
- USP14 (ubiquitin specific peptidase 14)
- ERAP1 (endoplasmic reticulum aminopeptidase 1)
- CCR9 (C-C motif chemokine receptor 9)
- SMC1A (structural maintenance of chromosomes 1A)
- RPAP1 (RNA polymerase II associated protein 1)
- ANKRA2 (ankyrin repeat family A member 2)
- CDHR1 (cadherin related family member 1)
- ABAT (4-aminobutyrate aminotransferase)
- KCND3 (potassium voltage-gated channel subfamily D member 3)
- CD81 (CD81 molecule)
- B3GALT1 (beta-1,3-galactosyltransferase 1)
- ADGRB2 (adhesion G protein-coupled receptor B2)
- ARHGDIA (Rho GDP dissociation inhibitor alpha)
- ZNHIT3 (zinc finger HIT-type containing 3)
- MBNL2 (muscleblind like splicing regulator 2)
- ZNHIT2 (zinc finger HIT-type containing 2)
- CDH15 (cadherin 15)
- APEH (acylaminoacyl-peptide hydrolase)
- APBB2 (amyloid beta precursor protein binding family B member 2)
- PROS1 (protein S)
- NOC2L (NOC2 like nucleolar associated transcriptional repressor)
- ALDOB (aldolase, fructose-bisphosphate B)
- C11ORF48
- AASS (aminoadipate-semialdehyde synthase)
- BCLAF1 (BCL2 associated transcription factor 1)
- OLFML2B (olfactomedin like 2B)
- CAPRIN1 (cell cycle associated protein 1)
- COLGALT2 (collagen beta(1-O)galactosyltransferase 2)
- CGREF1 (cell growth regulator with EF-hand domain 1)
- SYNGR3 (synaptogyrin 3)
- ZNF783 (zinc finger protein 783)
- BBS4 (Bardet-Biedl syndrome 4)
- HERC6 (HECT and RLD domain containing E3 ubiquitin protein ligase family member 6)
- CD86 (CD86 molecule)
- ESR1 (estrogen receptor 1)
- SNHG20 (small nucleolar RNA host gene 20)
- AHSA1 (activator of HSP90 ATPase activity 1)
- TMEM231 (transmembrane protein 231)
- PTK2B (protein tyrosine kinase 2 beta)
- EP300 (EP300 lysine acetyltransferase)
- GCAT (glycine C-acetyltransferase)
- BHLHE40 (basic helix-loop-helix family member e40)
- LYRM1 (LYR motif containing 1)
- PCCB (propionyl-CoA carboxylase subunit beta)
- PAPPA2 (pappalysin 2)
- CANT1 (calcium activated nucleotidase 1)
- APOBEC3B (apolipoprotein B mRNA editing enzyme catalytic subunit 3B)
- CCR3 (C-C motif chemokine receptor 3)
- CT62 (cancer/testis associated 62)
- ATXN7L1 (ataxin 7 like 1)
- CD40 (CD40 molecule)
- KANSL1L (KAT8 regulatory NSL complex subunit 1 like)
- CASKIN2 (CASK interacting protein 2)
- LOC389906
- CREB3L1 (cAMP responsive element binding protein 3 like 1)
- CLN3 (CLN3 lysosomal/endosomal transmembrane protein, battenin)
- CACFD1 (calcium channel flower domain containing 1)
- GSTM1 (glutathione S-transferase mu 1)
- ZSCAN12 (zinc finger and SCAN domain containing 12)

Down-regulated or lower (65):
- YRDC (yrdC N6-threonylcarbamoyltransferase domain containing)
- DCP1A (decapping mRNA 1A)
- NPM3 (nucleophosmin/nucleoplasmin 3)
- DMP1 (dentin matrix acidic phosphoprotein 1)
- LEPR (leptin receptor)
- LMX1B (LIM homeobox transcription factor 1 beta)
- ITPR1 (inositol 1,4,5-trisphosphate receptor type 1)
- HAVCR1 (hepatitis A virus cellular receptor 1)
- NRXN1 (neurexin 1)
- ZNF83 (zinc finger protein 83)
- COMMD8 (COMM domain containing 8)
- CACNA1I (calcium voltage-gated channel subunit alpha1 I)
- AP1S1 (adaptor related protein complex 1 subunit sigma 1)
- CCDC33 (coiled-coil domain containing 33)
- KCNA2 (potassium voltage-gated channel subfamily A member 2)
- KCNQ2 (potassium voltage-gated channel subfamily Q member 2)
- RAB3GAP2 (RAB3 GTPase activating non-catalytic protein subunit 2)
- CCR1 (C-C motif chemokine receptor 1)
- CTSE (cathepsin E)
- NPM1 (nucleophosmin 1)
- TCF20 (transcription factor 20)
- MTCL1 (microtubule crosslinking factor 1)
- ANAPC5 (anaphase promoting complex subunit 5)
- ADRB2 (adrenoceptor beta 2)
- ZNF862 (zinc finger protein 862)
- KIR3DL1 (killer cell immunoglobulin like receptor, three Ig domains and long cytoplasmic tail 1)
- FTSJ1 (FtsJ RNA 2'-O-methyltransferase 1)
- H2BC8 (H2B clustered histone 8)
- AKAP13 (A-kinase anchoring protein 13)
- NR3C2 (nuclear receptor subfamily 3 group C member 2)
- ALDH7A1 (aldehyde dehydrogenase 7 family member A1)
- ITGB5 (integrin subunit beta 5)
- RAB31 (RAB31, member RAS oncogene family)
- ATP2A3 (ATPase sarcoplasmic/endoplasmic reticulum Ca2+ transporting 3)
- QKI (QKI, KH domain containing RNA binding)
- NPY (neuropeptide Y)
- DTNA (dystrobrevin alpha)
- ASS1 (argininosuccinate synthase 1)
- GAR1 (GAR1 ribonucleoprotein)
- ZNF91 (zinc finger protein 91)
- GINS3 (GINS complex subunit 3)
- PMEPA1 (prostate transmembrane protein, androgen induced 1)
- BEX4 (brain expressed X-linked 4)
- CXCR5 (C-X-C motif chemokine receptor 5)
- ZKSCAN5 (zinc finger with KRAB and SCAN domains 5)
- TM4SF1 (transmembrane 4 L six family member 1)
- ARL6IP4 (ARF like GTPase 6 interacting protein 4)
- PRDM16 (PR/SET domain 16)
- ZNF821 (zinc finger protein 821)
- CD80 (CD80 molecule)
- LOC100508797
- GABBR2 (gamma-aminobutyric acid type B receptor subunit 2)
- PRDM10 (PR/SET domain 10)
- INSL3 (insulin like 3)
- COPS7B (COP9 signalosome subunit 7B)
- PPP2R5A (protein phosphatase 2 regulatory subunit B'alpha)
- NPAS2 (neuronal PAS domain protein 2)
- NCAPD2 (non-SMC condensin I complex subunit D2)
- HYOU1 (hypoxia up-regulated 1)
- GMFB (glia maturation factor beta)
- NR3C1 (nuclear receptor subfamily 3 group C member 1)
- COPS8 (COP9 signalosome subunit 8)
- DR1 (down-regulator of transcription 1)
- MARS1 (methionyl-tRNA synthetase 1)
- CXCL2 (C-X-C motif chemokine ligand 2)

Gene set: CPC009 MCF7 24H-BRD-K42489623-10.0
